asthma DOID-2841 human GSE31773 sample 715
Homo sapiens, Enrichr library Disease Perturbations from GEO

Study: GSE31773
Set type: genes differentially expressed in disease samples or models against controls
Resource: http://www.ncbi.nlm.nih.gov/geo/

Up-regulated or higher (308):
ABCD2, ACSL1, ACTC1, ACVR1, ACVR1C, ACVR2A, ADAM1A, AFAP1L2, AGO3, AGPAT5, AGPS, AKIRIN1, ALAS1, ALDH6A1, AMN1, AMOTL2, ANKRD1, ANKRD36, ANKRD36B, ANXA3, APPL2, ARHGAP12, ARMCX1, ARMCX2, ASB16-AS1,
ASB5, ATP2C1, AZU1, BAG3, BBS7, BMPR1A, C3orf62, C4orf46, CAMP, CAP2, CAV1, CAVIN4, CCDC186, CCDC80, CCL3, CCN2, CCPG1, CD101, CD177, CD24, CDA, CDC42-IT1, CEACAM6, CEACAM8, CEP55,
CFL2, CHAC2, CHI3L1, CHN1, CHST7, CLDN12, CMTM8, CNN3, CNRIP1, COG5, COL6A3, CORO2A, CPEB4, CRIM1, CRISP3, CTSG, CTSK, CYP4F3, CYSTM1, DACT1, DCLK1, DEFA4, DEPDC7, DET1, DKFZP586B0319,
DKK1, DLAT, DPY19L2, DUSP14, DZIP3, EFHD1, ELANE, EOGT, EPDR1, ESF1, EZH2, F2RL1, FAM174A, FAM177A1, FAR2, FASTKD1, FBLN5, FBN1, FBXO32, FGF13, FRMD6, FZD6, GALNT7, GBE1, GCA,
GCLM, GFPT1, GGH, GINM1, GLCE, GMCL2, GPX7, GPX8, GRAMD2B, HDGFL3, HEATR5A, HP, HPR, HSP90AB1, IGFBP3, IL13RA2, IPO4, ITGA6, JPX, KBTBD6, KCTD9, KIFBP, KLF5, KLHL15, KLHL41,
KRABD4, KRT1, LACTB2, LAPTM4B, LCN2, LEMD2, LINC00852, LINC01002, LNPK, LOC100127972, LOC100132891, LOC100134822, LOC100288693, LOC100289058, LOC100289610, LOC100505656, LOC100506395, LOC100507039, LOC100507486, LOC100509683, LOC100510093, LOC100510224, LOC101927027, LOC101928140, LOC338620,
LOC729162, LRP11, LRP8, LRRC70, LRRN1, LTF, LUM, LXN, LY6G5B, MAMDC2, MANSC1, MAP4K3, MCC, MCEMP1, MED21, METTL2B, METTL4, MFAP5, MGAM, MGC12488, MICU3, MLLT3, MMP8, MMP9, MOSPD1,
MPO, MRLN, MS4A3, MSS51, MYH3, MYH8, MYL1, MYOZ2, NEXN, NFE2L2, NID2, NKAP, NNT-AS1, NPIPB3, NQO2, NTN4, OLFM4, OLR1, ORM1, ORM2, P4HB, PDXDC2P, PELI1, PEX7, PFKFB3,
PFKM, PGLYRP1, PIP4P2, PITX2, PJA2, PKD2, PKM, PLAT, PLGLA, PLGLB1, PLP2, PLPP1, PLS3, POGLUT3, POP1, PRKX, PRMT3, PRR34-AS1, PRTN3, PSMG1, PTER, PTX3, PUDP, PUS7, PYGL,
QPCT, RAB13, RAI14, RASA1, RETN, RGPD5, RNASE2, RNASE3, ROBO1, RRAGD, RSPRY1, S100A12, S100B, S100P, SCHIP1, SECISBP2L, SGMS1, SHISA2, SLC12A2, SLC16A1, SLC16A10, SLC19A2, SLC22A5, SLC25A43, SLC38A6,
SLC7A5P2, SLN, SLPI, SMPX, SNAI2, SNHG14, SNHG3, SNORA28, SNORA68, SOCS5, SPAG1, SPOCK1, SS18L1, SWINGN, SYNC, SYNJ2BP, TCEAL8, TCEAL9, TCN1, TMEM170B, TMEM182, TMEM185B, TMEM200A, TMEM200B, TMEM267,
TMEM38B, TMTC3, TSPAN7, TUFT1, TUT4, TXK, UGCG, UGDH, UPRT, USP44, VGLL3, VPS37A, XIST, ZBTB20, ZBTB8A, ZEB1, ZFP57, ZMYM5, ZNF106, ZNF195, ZNF204P, ZNF223, ZNF280C, ZNF285, ZNF354B,
ZNF37BP, ZNF431, ZNF521, ZNF565, ZNF578, ZNF658, ZNF667-AS1, ZNF717

Down-regulated or lower (292):
PPP1R14A, ZNF185, H2AC18, TREH, HSPB9, GZMA, LGALS1, RAB17, MAFB, HBQ1, UPK3A, DUSP6, FCGR3A, ARTN, TAC4, FCGR3B, ZNF808, NMUR1, HSPA6, SERPINA1, LOC101927257, LY75, GPAT2, USP9Y, SPON2,
HLA-DQA1, H2BC12, HAMP, GZMK, CTSS, HLA-DRB1, FGR, TMEM179, CARMIL3, FGFBP2, SIGLEC10, KLRD1, H3C10, ACRBP, MZB1, RNASE6, TRBC1, ITGAX, LMNTD2, FRG1BP, CBFA2T3, ACTL6B, GGTLC2, CLEC10A, KLRK1,
CD1C, LOC100506553, CAVIN2, ZBED2, NAV2-IT1, HLA-DMB, LAIR2, SYP, CST3, B4GALNT4, H2AC6, CFD, LOC101928525, FUT2BP, PP14571, PPBP, LOC200772, DEFB4A, TUBB7P, CSAG3, HOXA6, CFAP210, IGKC, MYH13, GALNT9,
HBB, LOC100507461, ENPP7, CX3CR1, VCAN, ARHGDIG, JCHAIN, EIF1AY, SAT1, LOC100290278, RGS18, JSRP1, KHDRBS3, TNFSF13B, LYN, IGLV2-11, TGFBI, GCH1, KCNH7, GZMB, ELOA3P, DDX11L2, FBLL1, PLAC8, GMFG,
CSF2RB, LOC100507375, KLRC1, RTP5, LILRB1, HLA-DRB5, RPS6KA2-AS1, SLC7A7, ACTRT2, CLIC3, HLA-DRB3, LRRC25, IGLV2-23, BIRC7, FCER1G, MS4A7, TYMSOS, PILRA, LOC100133583, RHOU, C20ORF66, LOC389332, CD3D, LILRB3, HCLS1,
EFHD2, FAM93B, IGKV3D-15, SEPTIN5, ARHGAP45, RPS4Y1, RADIL, RASGRP1, LINC00304, PAGE4, ANKRD20A2P, DGCR6L, DMBT1, TYROBP, IGLL3P, SMTNL1, HES4, LILRA3, CCL4, ANKRD20A3P, TMPRSS4, LOC729810, TRDV3, LILRA4, CLDN9,
NRGN, LOC100288221, GP1BB, SHTN1, ISLR2, FOXO6, IL18RAP, CYP46A1, NMRK2, DDX3Y, C19orf33, IRF8, LILRB2, ZNF295-AS1, CTSW, FGF8, PLIN4, HBA1, C16orf54, RHOV, RGS2, CD1D, ARRDC3, NKG7, ADRB2,
SELENBP1, VENTX, LOC100293559, CDR1, AKAP19, TXLNGY, LOC340357, IGLV1-36, CDKN1C, KDM5D, IGHG2, RBP5, CEMP1, CARD16, CCNT2-AS1, TNFRSF1B, HSFX2, CPVL, AVPR2, HLA-DPA1, SLC52A1, LOC644450, LOC100287098, TBC1D9, SPEF1,
CDY2A, KLRF1, HMOX1, DUX5, NAPSB, IGKV1OR2-108, IL2RB, CYP4F8, FLJ23865, IZUMO2, LOC100287081, CD74, FAM27C, CYAT1, LINC00265, ADGRG7, CCR5, FGL2, PRF1, HLA-DRA, MYOCD, GNG11, CSF1R, CT47A7, TUBB1,
NLRC3, FCRL3, PDGFD, PRKAR2B, CD2, TBX21, FAM185A, KLRB1, KHDC3L, LOC643733, LOC100129463, FAM236A, CD160, LINC02870, IFI30, HBG2, HLA-DMA, CHADL, IGK, PF4, SNCG, CHST2, HCK, LGALS2, EVI2B,
MT-ND6, PPP3CA-DT, CD52, CCL5, WWC2-AS2, MPEG1, CST7, LOC283387, GNLY, PLPPR3, ADGRG1, PRDM12, TMEM176B, RAC3, MYOM2, FAM43B, CD14, FAM186B, LPCAT1, PXN-AS1, KLF4, SLC25A47, TRBV27, TARP, LST1,
LOC441179, LINC00937, KRT24, ODF1, FLJ37201, SPATA19, RTN1, LAMA5-AS1, VMO1, LILRA6, PF4V1, COX6A1P2, LOC284837, YBX1P2, KLRC4, GZMH, NPPB
